Organism: Homo sapiens
Source: Harmonizome dataset LINCS L1000 CMAP Signatures of Differentially Expressed Genes for Small Molecules
Set type: small molecule perturbation
Association: gene-small molecule associations by differential expression of gene following small molecule perturbation
Measurement: gene expression by L1000 assay

Increased expression (57):
- 1060P11.3
- AURKA (aurora kinase A)
- BGN (biglycan)
- CASP10 (caspase 10)
- CCL2 (C-C motif chemokine ligand 2)
- CCN2 (cellular communication network factor 2)
- CCND2 (cyclin D2)
- CHIC2 (cysteine rich hydrophobic domain 2)
- CNOT4 (CCR4-NOT transcription complex subunit 4)
- CPB1 (carboxypeptidase B1)
- CRISP3 (cysteine rich secretory protein 3)
- CRYAB (crystallin alpha B)
- CXCL1 (C-X-C motif chemokine ligand 1)
- CXCL3 (C-X-C motif chemokine ligand 3)
- CXCL8 (C-X-C motif chemokine ligand 8)
- DUSP1 (dual specificity phosphatase 1)
- FOLR1 (folate receptor alpha)
- GABRP (gamma-aminobutyric acid type A receptor subunit pi)
- GAGE3
- GALC (galactosylceramidase)
- GALNT3 (polypeptide N-acetylgalactosaminyltransferase 3)
- GAS6 (growth arrest specific 6)
- GLIPR1 (GLI pathogenesis related 1)
- GRB10 (growth factor receptor bound protein 10)
- GSTA1 (glutathione S-transferase alpha 1)
- H2AC6 (H2A clustered histone 6)
- H2BC12 (H2B clustered histone 12)
- H2BC12L (H2B clustered histone 12 like)
- H2BC5 (H2B clustered histone 5)
- H2BC8 (H2B clustered histone 8)
- HDGFL3 (HDGF like 3)
- HSPA8 (heat shock protein family A (Hsp70) member 8)
- IGF1R (insulin like growth factor 1 receptor)
- IRS2 (insulin receptor substrate 2)
- JMJD6 (jumonji domain containing 6, arginine demethylase and lysine hydroxylase)
- KLHDC10 (kelch domain containing 10)
- KRT14 (keratin 14)
- KRT5 (keratin 5)
- MMP7 (matrix metallopeptidase 7)
- NCK2 (NCK adaptor protein 2)
- OLFM4 (olfactomedin 4)
- PCDH9 (protocadherin 9)
- PDZK1IP1 (PDZK1 interacting protein 1)
- PROM1 (prominin 1)
- PTX3 (pentraxin 3)
- RBKS (ribokinase)
- RRAGD (Ras related GTP binding D)
- RUNX3 (RUNX family transcription factor 3)
- SLC39A8 (solute carrier family 39 member 8)
- SLCO3A1 (solute carrier organic anion transporter family member 3A1)
- STK26 (serine/threonine kinase 26)
- TBL1X (transducin beta like 1 X-linked)
- TLR4 (toll like receptor 4)
- TM4SF1 (transmembrane 4 L six family member 1)
- TRPS1 (transcriptional repressor GATA binding 1)
- VDAC1 (voltage dependent anion channel 1)
- ZDHHC11 (zDHHC palmitoyltransferase 11)

Decreased expression (35):
- RHOBTB3 (Rho related BTB domain containing 3)
- MATN2 (matrilin 2)
- PLAT (plasminogen activator, tissue type)
- TRIM22 (tripartite motif containing 22)
- CPE (carboxypeptidase E)
- CD58 (CD58 molecule)
- CRABP2 (cellular retinoic acid binding protein 2)
- H4C3 (H4 clustered histone 3)
- SPINK1 (serine peptidase inhibitor Kazal type 1)
- UBE2C (ubiquitin conjugating enzyme E2 C)
- LAMA4 (laminin subunit alpha 4)
- DIPK1A (divergent protein kinase domain 1A)
- LGALS3BP (galectin 3 binding protein)
- HPGD (15-hydroxyprostaglandin dehydrogenase)
- PLP1 (proteolipid protein 1)
- GINS1 (GINS complex subunit 1)
- FXYD3 (FXYD domain containing ion transport regulator 3)
- CREB1 (cAMP responsive element binding protein 1)
- F3 (coagulation factor III, tissue factor)
- BCHE (butyrylcholinesterase)
- CDK1 (cyclin dependent kinase 1)
- SPARC (secreted protein acidic and cysteine rich)
- TOP2A (DNA topoisomerase II alpha)
- TMEM45A (transmembrane protein 45A)
- HBB (hemoglobin subunit beta)
- UBE2A (ubiquitin conjugating enzyme E2 A)
- HOPX (HOP homeobox)
- HOXA10 (homeobox A10)
- FIS1 (fission, mitochondrial 1)
- ETV1 (ETS variant transcription factor 1)
- PDZD2 (PDZ domain containing 2)
- SHOX2 (SHOX homeobox 2)
- CST6 (cystatin E/M)
- ENO2 (enolase 2)
- CYB5A (cytochrome b5 type A)

Gene list: BRD-K76401790_JNK-IN-5A_PC3_24_h_0.04_um
